# IFNL
Organism: Homo sapiens
Source: CytoSig, expression response to cytokine treatment

Most responsive genes, best first:
Up: IFIT3, DDX58, IFI6, IFIT2, STAT1, IRF7, PLSCR1, SAMHD1, LAP3, SLC25A28, EIF2AK2, STAT2, IRF9, PML, IFIT5, TDRD7, NMI, LGALS3BP, TAP2, PSMB10, MYD88, TRIM5, LY6E, IRF1, PSMB8, PARP12, NT5E, TRIM14, TRAFD1, CNP, N4BP1, ZC3HAV1, SSBP3, GTPBP1, IL18BP, RABAC1, ADAR, PARP8, NAPA, POR, CD47, NUP160, MUC1, GBP2, RNF19B, SCD, RBBP6, INSIG1, RPS6KC1, OGFR, BLZF1, DCP1A, HLA-F, BCL2L13, SLC16A1, BTN3A1, HMGCS1, BTN3A2, VAMP5, ZFYVE26, DYNLT1, CSF1, PSPC1, DNAJA1, VEZF1, TICAM1, IRF2, RFX5, PHACTR4, CDC42EP4, ACOT7, ZNF394, ERAP2, TAPBP, ATXN7L1, LNPEP, MT1X, RNF114, SLC25A1, ZFP36, SNN, MVP, PROCR, SETX, MFSD12, EMC9, TRIM26, ISOC2, GRINA, ELK4, AVPI1, RIPK1, CD82, B2M, GTF2B, RIPK2, PIK3R3, ADCY9, CTSO, LTBP3, FKBP8, METRN, SCAND1, ALDH3B1, FAM189B, HTR2B, C6orf62, CASP7, PSMA2, C1S, SOCS6, ZNF629, CKS2, RRBP1, UGDH, MAD2L1BP, CREB1, C1R, PLCXD1, ARL4D, FAM111A, PCYT2, THEMIS2, ANKFY1, CITED2, YEATS2, TMEM50A, C1RL, LMF2, ACP2, PSEN2, PRR11, NUCB1, PARP4, NSMCE4A, COX10, SUOX, SMIM14, CBR1, GPC1, NOSIP, LSS, MED25, ASMTL, GTF2E2, STMN3, STX17, MGST3, MAT2B, SC5D, SMYD2, LRP10, IFITM3
Down: MAP1B, PALLD, BCAT1, THBS1, MIS18A, APPL2, KIF18B, FAM13B, PREPL, LMCD1, CLCN5, APPL1, FOXM1, UCHL1, TNFRSF10D, STAG1, FILIP1L, APOOL, SACS, NMT2, CDKN3, SLC7A11, KIF4A, MTMR2, ZC2HC1A, TMEM168, AKAP12, LIMA1, ODC1, EZH2, TPM4, RRAGB, FAM171A1, GEM, TRIM45, MED14, QPCT, LUZP1, WDR12, SNAPC1, ENO2, MORC4, ATP2B1, CLN8, EIF5, MLLT11, DFFB, MOSPD1, TSN, EDN1, LBH, ZNF292, DLGAP5, TXLNG, ZWINT, AUNIP, GPALPP1, ITGAE, FASTKD2, GSPT1, TRIM37, SWAP70, PEA15, ING2, IER3, SGPL1, TTLL7, MAVS, ATP6V1B2, SERPINE2, ELAVL1, SRSF4, CLIP4, TAOK1, MTHFD2, LHFPL2, TRAK2, MRAS, TOP2A, NABP1, TUG1, RNF25, ORC5, OGT, RABGGTB, ETS1, TPM1, GTF2A1, SLC9A1, DPH5, ZFR, KCMF1, SLC25A3, RNF41, WWC3, SEC63, SLC35F2, ABHD5, NFIB, PNMA1, FYN, SUCO, RAB11FIP1, MMD, CHML, PHC1, HMMR, SLC39A8, CDKN2B, RAB22A, BRD4, SLC2A1, GNA13, CEP57, ZXDC, GLS, KLHL28, CDC7, IRS2, NUCKS1, EXOC5, UBE2Q1, CDCA4, RAD51C, DYNC1LI2, KIF1C, HDAC1, CCDC93, JMJD1C, PSD3, CCT5, SLC16A4, RAPGEF6, TIPARP, IFT52, GTPBP4, RRAS2, SLC25A16, REXO2, HSF1, PAPSS2, OXCT1, POLR3F, PTPRM, DENR, PTTG1, RRM1, MFSD6, THYN1, MAN1A2, OSBPL3, ARHGAP32, LRP8, SSH1, SLK, FBXO9, METTL2B, MUS81, HACD1, GSK3B, HAT1, BTG2, CTNNAL1, TOMM22, IGBP1, CCDC130, ACO1, SNRK, PPP4R3B, CCNA2, ATF7, ARFGEF1, CLCN3, AGO3, SHOC2, GINS3, ACOX3, TRIP10, MAP7D3, PRSS23, FAIM, TLN2, PUS1, BCLAF1, RBMS2, PRRC1, RBBP5, ULBP2, CDK12, OSGIN2, SBNO1, SCRN3, ZMYND11, MAP3K7, TIGAR, ABCC1, PEAK1, RNF14, ZW10, RBM6, CCNG1, ZNF609, UBL3, SEC23B, IVNS1ABP, IGF2R, SASH1, ITCH, TPX2, ORC6, PSMD10, PIAS2, CEP135, RALGPS2, ANKRD6, TSC22D2, EPS15L1, ETF1, TUBA1A, RAB14, ATXN2, CDYL, KNTC1, PDP1, SLC25A12, GSTM3, FAM193A, SQSTM1, ASCC2, DDB2, RNF6, PPP1R12A, MCM4, OTUD3, PIP4K2C, FEZ2, MRS2, ITGAV, PRRC2C, MPP6, DGKD, PNN, ERMAP, LLPH, CS, HAUS2, AGTPBP1, SMARCC1, UCHL3, TMEM214, SPR, FOSL1, PSMD9, ENC1, JADE1, CUL5, NFYB, PDZD8, TFDP2, SMAD5, GLTP, FKTN, HSF2, ZNF532, WSB2, GMPS, POLA1, FNBP1, LANCL2, ZNF264, FERMT2, PPP1R2, FAM135A, WDR47, DERA, TAGLN, IPO5, OSTM1, SPATS2, EIF3M, CEP55, AHNAK2, DPP8, KPNA3, ZNF185, DAPK2, CBY1, DDX3X, DSTN, RAI14, NRAS, EIF4G3, MRPL33, RAP1GDS1, EIF4EBP1, PEX13, GNL2, BTBD7, TXNL1, TAF1B, SEC23IP, CMTM6, ZNHIT6, RFC3, STK38L, ADAT1, RRP15, TMEM230, SAYSD1, PRKAB2, SF1, SIK2, TASP1, METTL8, PPP2R3A, CLOCK, AGAP1, ZNF302, PTPN11, GSTA4, GFM1, HELLS, MTHFD2L, ZBTB43, FAM168B, MOSPD2, RCAN3, ZNF473, WIPF2, PRDM4, EFNB2, SSRP1, CSPP1, LRIF1, C9orf40, DDX3Y, STX6, KIF14, KIF3A, WDHD1, EIF1, UAP1L1, CEP85, FBXO42, DCLRE1A, THUMPD2, WASL